BRD-K02199688
Homo sapiens, Harmonizome dataset LINCS L1000 CMAP Chemical Perturbation Consensus Signatures

Set type: small molecule perturbation
Association: gene-small molecule associations by differential expression of gene following small molecule perturbation
Measurement: gene expression by L1000 assay

Increased expression (281):
NR3C1, EPHB2, IKZF1, INSL4, CEP70, SUV39H1, NR1H2, PLK1, GTPBP2, ASPM, PRKCH, CYRIA, TLE4, TLR6, ID4, CANT1, GVINP1, AURKA, CRLF3, PCDHA3, MDFIC, TLR7, NLRP3, CNOT7, TPBG,
THSD7A, BMAL1, RABL3, AHI1, CDC25B, SACS, NUP214, EIF4ENIF1, REXO5, FPR2, JAK2, ATP8A1, ZBTB38, KIF14, CENPE, LUZP1, HAX1, BMP6, PLEKHA8P1, PIGK, DOP1A, CDC20, NGF, ERAP2, PLSCR3,
EXOC2, C22orf46P, CCDC181, KLF3, WDR70, GNG5, TMEM39A, TLL2, TACC3, TLR4, GARS1, MEAK7, AGPAT4, CRYGD, GATB, TLR1, ETFDH, RBKS, DIRAS3, PKN2, ELP4, ATF6, BUB1, CCNP, AUNIP,
PDE1C, ZNF778, DHDDS, PRKCQ, DCLRE1A, PSIP1, KCMF1, ZNF204P, FAM184A, TBL1X, CKS1B, TPSG1, STUB1, DSC2, FAF1, ELF5, NELFE, TTK, RYR1, DNAJC1, AKT3, TULP1, PPP2R2A, DOCK5, GDF9,
TCEA1, MLLT3, CFLAR, CDCA8, DYNLL1, MTHFR, RASA2, PIK3CG, TMED5, DRD2, RCAN1, RNF130, GLIPR1, KIF20A, BAZ2B, TMEM242, TUBB1, RNF25, TCP11L1, POLR3C, R3HCC1, WDR33, CHST2, STAM, CYLD,
PDE4C, PRSS16, SARS1, HTR4, GON4L, STYXL1, CD8A, IBTK, CENPF, TLR2, HJURP, BABAM1, SELL, TSPAN13, ZNF839, SLC38A12, SSX2IP, KPNA2, HMMR, SERPINB8, RAP1GAP2, RFC1, STK17A, CDYL, BLTP1,
TDRKH, ITK, ABCA4, CTBP1, TPD52L1, UCP1, SLC1A4, SUPT3H, PGRMC2, SLC25A38, ARHGEF2, CDK3, LARP6, ZNF8, ASTE1, SLC7A11, CXCL12, PGBD5, SLC38A1, SPAG5, CENPA, STAT4, HCRT, PGS1, TROAP,
CLEC2D, TFDP2, CNNM2, NKIRAS2, MRPL2, YKT6, LANCL2, YIPF3, DLGAP5, METTL22, QKI, CPN1, KLF7, CD3E, PDE1A, ZNF211, FOXM1, TAB2, VIPAS39, P2RY13, MELK, TNPO1, ACTR8, DRC11, RNASEH2B,
PPP1R17, CCNJL, COQ6, PRC1, SLC16A4, SENP7, ALDH8A1, CRYGA, NCOA2, KCTD9, OXTR, DUS4L, CREB3L2, WNT2B, HSPA13, CCNB2, TMUB2, APOL6, ST3GAL5, KIF22, NUP85, DMD, ADISSP, NDC80, DHX57,
PHF1, FSHB, KIF20B, RHOT1, MICALL1, ARAP2, DBF4B, ZG16, KIF5B, ARMC8, ZNF767P, NCAPG2, ZNF287, GOLPH3L, CDH2, CRYAB, UPP1, TOX, CNTRL, PBK, CWF19L1, SNX24, UBAP1, PARP8, KLHL12,
ZMAT5, PADI2, DNAJC8, UBOX5, GAB2, SPDL1, DCTN3, PDE3B, TACO1, RHOBTB2, TPK1, COL4A4, RBPMS, BUB3, MCUB, ABCB1, PF4, NAT2, CDKN3, PRLH, FER, GDAP2, ADD2, ANKRD13C-DT, ZNF254,
RGS9, THOC5, CD96, LY86, CACNA2D3, POLR3D

Decreased expression (253):
ALDOC, CNDP2, IKBKE, CASP10, MRPS16, IFITM2, SCD, SPAG4, TMC5, CFB, CHRNA10, SNORA21, KDSR, KRTAP1-3, LTB, TM7SF2, BIRC7, FBXO21, CD9, MASP1, CDH12, SYP, AKR1A1, TSPO, TRPM1,
SOCS1, GPR85, CCL20, DOCK1, TNFRSF14, MMP11, HUNK, CDK5R1, IFITM3, PHLDA2, MLANA, AHCY, ZC3H12A, VHL, GCHFR, ACAD10, TBX10, MMP12, DENND6B, SLC12A7, SNED1, OPRL1, DLG5, SOD2, CHRD,
FUT2, CYB5A, MSMB, NUSAP1, ZCCHC2, NKX6-1, ANKMY1, TNFSF12, SAA3P, MATN3, CXADR, BCL2L11, SYN1, HOOK2, NDP, TRIM31, DDX3Y, MYH11, ETNK1, TNS1, STEAP1, ALOX15, IFITM1, ADARB1, PDZK1IP1,
FAM110B, SLCO4A1, MME, ASMT, KIAA0040, SCARB1, IDE, NEU3, ANGPT2, NEU1, FOS, FBLN1, ACP5, YEATS2, FXYD3, ADAM8, OCA2, SREBF1, PLPPR3, BIK, ANXA4, POLR2L, C3, MAGEA8, SHROOM2,
SLC45A2, IDI2-AS1, PRDX1, MEAF6, COX8A, C2CD5, DENND2B, TCFL5, S100A5, NEIL1, RNLS, PLAAT2, EXTL2, FAAH, P4HA1, SORD, ENTREP1, H2AC13, RRAD, PCMTD2, PSEN2, MEIS1, SETD1A, COL6A3, SCN2B,
TPD52, MMP7, SLC19A3, RBM39, ORM1, KITLG, RGCC, SLC44A4, IGFBP2, ENTR1, MYO1C, ESRRA, MAOB, CATSPERB, ERN2, SAA4, SLC6A8, GTF2H3, TAF5L, KRT23, SRSF6, CARD9, ZNF749, FGF4, NALF2,
NR0B2, GNL3, CYP4B1, POU2F2, POU3F4, TNF, SREBF2, ST6GALNAC2, PMEL, KLK3, KLK2, FASTKD5, LATS1, CPLX2, DUSP10, SLC17A9, GADD45G, TUBA4B, GLB1, PDE4A, FAM182A, ACSL5, NLGN4Y, PSMB8, CGREF1,
HLA-B, PLK3, ABCA7, F5, RPL12, CPNE7, TRPV6, MC1R, MYCN, IL23A, CA9, GP1BB, OR1F1, PAOX, DNAI1, PYCARD, MT4, RARRES2, PPFIBP1, ZDHHC11, DNAI7, ANXA11, ADIRF, METTL17, SLC29A3,
POFUT1, SLC2A3, SYN3, FXYD7, SFXN3, PMCHL1, SH3BP4, MUC13, GAD1, CFAP20, CRISP2, LMTK1, SERPINF1, AGAP2, ECM1, BCCIP, DCUN1D2, ACTG2, CEND1, BIRC3, ALPG, SORBS2, WHRN, NPIPB3, CD82,
C1R, COL11A1, CRH, OR1A1, USP49, TUBB4B, TAPBP, CLNS1A, CD74, AEN, TGM2, TCL6, ISG15, PARVA, OR7A5, SNHG3, IL1RAPL2, DTX3, RASGRF1, SULT4A1, VPREB3, CP, CYP2W1, CAPN1, KRT3,
PRKACG, SERPINB3, TDRD12
